LJP006 HA1E 24H-sirolimus-10
Homo sapiens, Enrichr library LINCS L1000 Chem Pert

Set type: genes differentially expressed after treatment with a drug or compound
Resource: https://clue.io/

Up-regulated or higher (43):
- AMOTL2 (angiomotin like 2)
- ARMCX1 (armadillo repeat containing X-linked 1)
- BEX4 (brain expressed X-linked 4)
- BPHL (biphenyl hydrolase like)
- CCND1 (cyclin D1)
- CDKN1A (cyclin dependent kinase inhibitor 1A)
- CRABP2 (cellular retinoic acid binding protein 2)
- CTSD (cathepsin D)
- CTSK (cathepsin K)
- DEPP1 (DEPP autophagy regulator 1)
- DUSP1 (dual specificity phosphatase 1)
- EIF5A (eukaryotic translation initiation factor 5A)
- GABRP (gamma-aminobutyric acid type A receptor subunit pi)
- GADD45B (growth arrest and DNA damage inducible beta)
- GATM (glycine amidinotransferase)
- H1-10 (H1.10 linker histone)
- HSPA2 (heat shock protein family A (Hsp70) member 2)
- ID3 (inhibitor of DNA binding 3)
- ID4 (inhibitor of DNA binding 4)
- IER5 (immediate early response 5)
- IL2RG (interleukin 2 receptor subunit gamma)
- IRS2 (insulin receptor substrate 2)
- ITGB4 (integrin subunit beta 4)
- KAT6A (lysine acetyltransferase 6A)
- KRT14 (keratin 14)
- KRT17 (keratin 17)
- LAMC2 (laminin subunit gamma 2)
- MAFF (MAF bZIP transcription factor F)
- MME (membrane metalloendopeptidase)
- NDFIP1 (Nedd4 family interacting protein 1)
- PDE4B (phosphodiesterase 4B)
- PDPN (podoplanin)
- PECAM1 (platelet and endothelial cell adhesion molecule 1)
- PTN (pleiotrophin)
- RGCC (regulator of cell cycle)
- S100A7 (S100 calcium binding protein A7)
- SFRP4 (secreted frizzled related protein 4)
- SWAP70 (switching B cell complex subunit SWAP70)
- TMSB15A (thymosin beta 15A)
- TRA2A (transformer 2 alpha homolog)
- TUBB2B (tubulin beta 2B class IIb)
- TXNIP (thioredoxin interacting protein)
- UCHL1 (ubiquitin C-terminal hydrolase L1)

Down-regulated or lower (62):
ABCC4 ADGRG1 AK4 BNIP3 CCL2 CD24 CD58 COMMD8 CPVL CTSC DBI DDIT4 DHCR24 FAM13A FAM162A FCER1A FGFR4 FOLR1 H2BC12 HILPDA HK2 IGFBP2 IGFBP4 IGFBP5 KCNJ15
KLF4 KRT18 KRT19 KRT8 LOC100505650 MAL MEF2C MEIS1 NEB NFIL3 P2RX5 PAX8 PGK1 PGM1 PHGDH PLOD2 PLTP PRAME PRKCB PRSS2 PSAT1 PSPH QPRT SCARB1 SCGB2A1
SEPTIN11 SERPINE2 SLC39A14 SPOCK1 TARS1 TFF3 VAV3 VEGFA WNT5A WT1 ZDHHC11 ZNF395
